Gene list: CPC013 MCF7 24H-stk206352-10.0
Species: Homo sapiens
Database: Enrichr library LINCS L1000 Chem Pert
Set type: genes differentially expressed after treatment with a drug or compound
Resource: https://clue.io/

Up-regulated or higher (36):
AAGAB, ABHD2, ADAMTS8, ADH5, AMDHD2, ANKRD12, APMAP, B3GALT1, BNC2, CALM1, CASKIN2, CD40, CD81, CDC14B, CDK1, CDX1, CLN3, CRYZ, DRD1, DTNA, EP300, GPATCH1, HAVCR1, HLA-DRA, ITGA2,
KCND3, LOC100170939, METTL4, MISP, MSX1, NOC2L, PROS1, RPAP1, SERPINA6, TMEM230, USP14

Down-regulated or lower (6):
ANXA2P1, ARHGAP33, CASP1, CDC23, DEFB1, NUP188
